# CPC015 NPC 24H-econazole nitrate-10.0

Organism: Homo sapiens
Source: Enrichr library LINCS L1000 Chem Pert
Set type: genes differentially expressed after treatment with a drug or compound
Resource: https://clue.io/

Up-regulated or higher (44):
ZWILCH, HTR5A, PDE4DIP, REEP4, NPRL3, RPL39L, GOLGA1, NRSN2, CDC20, ALOX5AP, ERG28, AMZ2, CIZ1, TFEB, CRK, ADCYAP1, CR2, TMEM230, CRISP3, CDK2, DHX9, PAIP1, CLTA, ART3, HSPA1L,
RPA1, RREB1, NRTN, APMAP, NPEPL1, MSH6, DUSP11, TCF12, RBKS, BEX4, SHTN1, DNAJC9, PKLR, MFSD1, CTSE, IFNGR1, UBR7, ZNF33B, TDRD3

Down-regulated or lower (30):
ACLY, ACOT9, ADCY2, AKT1, ALDH6A1, ARHGAP26, ATP5MG, BCAT1, BCLAF1, BSPRY, C6orf62, CD55, COL8A1, DEPDC5, DHRS2, EPS8, FAS, HNRNPH2, ITGB3, KHDC4, NPBWR2, NR2F6, PGRMC1, PMP22, PMPCA,
PNLIPRP2, RARB, ST3GAL6, UTP14A, ZNF148
